# Foxp3 Mutation Th2 Effector GSE112176 1

Organism: Mus musculus
Source: Enrichr library RNAseq Automatic GEO Signatures Mouse
Set type: genes differentially expressed between conditions of a GEO RNA-seq study

Up-regulated or higher (250):
Blm, Fignl1, Pparg, E2f1, Tfdp1, Il1r2, Xrcc2, Rad51, Cdca2, Prim1, Hmgb3, Stmn1, Ckap2, Clspn, Kif22, Adam8, Epas1, Tedc1, Cenpe, Fbln1, Kif14, Tigit, Stc2, Sgo1, Fkbp5, Cdk1,
Cdca7, Ncaph, Nav2, Knstrn, Kif15, Spag5, Cbx5, Vdr, Ercc6l, Tnc, Bub1b, Tacc3, Dsg2, Tipin, Spc24, Mboat1, Cenpk, Eme1, 4930579G24Rik, Casp3, Gpt2, Shcbp1, Cxcr6, 1500009L16Rik, Enpp2,
Glp1r, Dna2, Slc43a3, H2ax, Trgv2, Gata3os, Nanos1, Racgap1, Mapre2, Cdca5, Cdca3, Ptpn13, Kpna2, Gm3252, Cks1b, Rmi2, Cks2, Nmral1, Kif11, Foxm1, Traip, Fen1, Cpd, Zfp367, Nsl1,
Rad54l, Fancd2, Asf1b, Incenp, Stil, Kif20a, Nmur1, Nek2, Mmp10, Nrm, Diaph3, Rxra, Lig1, Pask, Top2a, Hells, Ahr, RP23-62O7.9, Ticrr, Mcm4, Dhfr, Il4, Dut, Gtse1, Mad2l1,
Orc1, Fanci, Atad5, Plk4, Nusap1, Btnl4, Pole, Dnmt1, Gm13237, Gm3002, Knl1, Tgfbr3, Psat1, Rfc4, Arnt2, Gm14279, Bhlhe40, Cenpi, Cdca8, F2r, Fgl2, BC055324, Mcm8, Txn1, Brca1,
Fabp5, Uhrf1, Mcm5, Wee1, Pola2, Eea1, Mcm7, Prc1, Bcl2a1d, Brip1, Cdkn3, Il13, Hmgn2, Tpx2, Dtl, E2f8, Skp2, Chaf1a, Ska1, Gpm6b, Depdc1b, Cdkn2c, Aspm, Gm43096, Aurkb,
Fsd1l, Dlg2, Ube2t, Mcm6, Il5, Wdr76, Ttn, Plekhg3, Lmnb1, Mcm3, Asns, Hmgb2, Dlgap5, Cenpf, Kcnk5, Calca, Tcf19, Zgrf1, Mybl2, Trgc2, Gm37988, Tyms, Rfc3, Rrm2, Il10,
Espl1, Cdc6, Ccne1, Bard1, Cdc20, Kntc1, Alms1, Gm14098, Ltb4r1, 2610042L04Rik, Mki67, Chek1, Rad51ap1, Cit, Fbxo48, Pimreg, Akap19, Klrg1, Rfc5, Prim2, Gprin3, Neil3, Plk1, Arhgap11a, Mcm10,
Naa40, Cyp11a1, E2f7, Ncapg2, Rrm1, Gmnn, Rpa2, Fam78b, Atp2b4, Cdc25a, Atad2, Gm7332, Rcc1, Ccnf, Gzmb, Orc6, Tnfsf13b, Wdhd1, Dscc1, Tk1, Mlf1, Lgals1, Fbxo5, Pcna, Tnfsf8,
Ncapd2, Tuba1b, Ccnb2, Polq, Cdc45, Neurl1b, Kif4, Anln, Skida1, Dnase1l3, Melk, Paqr4, Birc5, BC030867, Bace2, Rad54b, Gm5527, Hirip3, Itgb1, Kif2c, Pif1, Aurka, Ung, Nsd2

Down-regulated or lower (250):
Col11a2, H2-Ob, Myo5c, Tlr7, Irs2, Fbxo31, Gata1, Zscan29, Saraf, Slfn5, Fbxl22, Hbegf, Irf6, Trio, Mmp15, Tbx6, Slc28a2, Fbxl20, Ntn4, Reck, Hap1, Sorcs2, Mapk12, Sqor, Lats2,
Neu1, Nod1, Matk, Pnpla7, Ifit1, Cacnb1, Ift80, Rhod, Cdhr3, Socs3, Gabrr2, Baz2b, Lhfpl1, Tecpr1, Igf2r, Pik3ip1, Ppm1j, Ccr6, Dgkg, Zbtb10, Fcna, Tcn2, P4ha1, H2-K2, Frmd5,
Ecm1, Phlpp1, Xdh, Ifi213, Nrn1, Selp, Lamc1, Frmd6, Klf7, Itih5, Sell, Klf3, Kif21b, Gm12254, Chil5, Cacna2d4, Plcb2, Tob1, Tcp11l2, F2rl1, Mgst2, Cpm, Nr1d1, Acvrl1, Igf1r,
Tlr1, Sema3d, 9930111J21Rik2, Znrf3, Rasip1, Castor2, Rragd, Pla2g4b, Samhd1, Prg4, Ppm1l, Ifi208, Tom1l2, Rps2-ps6, Ptafr, Sp6, Samd9l, Oas2, Ttll3, Gm12751, Adrb2, Gbp2b, Kctd12b, Zfp608, Gm8210,
Sdc4, Ca11, Cyria, Stx1a, Gm9843, Slc22a5, Xkrx, 9930111J21Rik1, Cep112, F13a1, Patj, Slc35d1, Sidt1, Gm4956, Rhoh, Gm13841, Cyp2d22, Itga6, Ntn1, Inpp5a, Akap8l, Ston1, Ldlrap1, Map3k19, Slc14a1,
Cyp4f18, Fbxo17, Rasgrp4, Bcl9l, Jag2, Ifnar1, Heca, Sele, Il11ra1, Cul9, Ifi206, Pdk1, Pdzd7, Icosl, Gm28042, Slc25a27, Selenop, Adcy6, Rrad, Tlcd5, Plekha6, Gm12918, Rapgef3, Gpr83, Dag1,
Rorc, Cc2d2b, Ppp1r15a, Foxo1, Bambi-ps1, St8sia6, Gpr34, Cybrd1, Pck2, Rapgef4, Sec31b, Sh3tc1, AC109138.1, Vav2, Ccs, Hspa12a, Mtss1, Gsto1, Foxn3, Tubb2a, Entrep3, Pou6f1, Pim1, Card6, Slc28a2b,
1600014C10Rik, Gpr132, Ighm, Igflr1, Cd55, Map3k9, Cd7, Arl5c, Adamtsl4, Arhgef12, Ncln, Ip6k1, Ampd1, Carns1, Irak2, Thra, Disp1, Man1c1, Ly6c1, Treml6, Fgr, Rab6b, Gpr146, Trpc4ap, Txk,
Abca1, Lcn10, Jun, Fcmr, Sesn1, Mamstr, Cd72, Zfp36, Lzts2, Atp6v0d2, Il6ra, Cd1d1, Phf1, Slc17a9, Atp6v0a1, Gabbr1, Ephx1, Prf1, Ksr2, Gprc5b, Timd5, Hepacam2, Slc49a4, Pecam1, Tmem63a,
Tubb2b, Afap1, Bach2, Hdac9, Cbx7, Clcf1, Wfdc2, Cers6, Pde2a, Actn2, Letm2, Syde1, Gm14125, BC094916, Usp28, Pstpip2, Cdcp1, Inpp5f, Dapk1, Nedd4l, Thada, Slc2a3, Patl2, Gm7027, Slamf7

Study: GSE112176
